PRKCG
Homo sapiens, Enrichr library LINCS L1000 CRISPR KO Consensus Sigs

Set type: genes differentially expressed after knockdown, knockout, mutation or overexpression of the named gene
Resource: https://maayanlab.cloud/sigcom-lincs/#/Download

Up-regulated or higher (242):
ADGRG2, ADIRF, AEBP1, AHR, AKAP12, AMIGO2, AMOTL2, ANXA1, ANXA3, AOC1, AREG, ARMCX6, ASNS, ASS1, ATF3, ATP6V0B, BCAR3, BCAT1, BGN, BICC1, BIRC3, BMP2, BST2, BTG3, C1QB,
CA2, CCN1, CCN2, CD200, CD53, CDH11, CDH6, CDKN1A, CEBPG, CFB, CFI, CHAC1, CHI3L1, CHST15, CILP, CITED2, CLDN10, CLEC2B, CLIC5, CLTB, COL10A1, COL11A1, COL5A2, COL6A3, COMP,
CP, CRIP1, CRK, CRYAB, CTH, CTSD, CXCL10, CXCL12, CXCL2, DACT1, DCN, DDA1, DDIT3, DEFA4, DHRS2, DKK1, DLC1, DMTF1, DNAJA3, DOK5, DUSP5, ECM1, EDN1, EPHA2, EVI2A,
EZR, F2RL1, FABP4, FABP5, FADD, FAP, FCGBP, FDX1, FGFR1, FHL2, FN1, FOLR1, FOXD1, FST, FXYD5, G0S2, GEM, GOLT1B, GPR137B, GPX2, GPX7, GTF2B, GULP1, HMGN3, HMOX1,
HSPA1A, HSPB1, HTR2B, HTRA1, ICAM2, ID3, IFI27, IFI30, IFI44, IFI44L, IFIT3, IFITM1, IL1R1, INHBA, ISG15, ISLR, KLK10, LCN2, LEF1, LGALS3BP, LHFPL2, LIMS1, LMO2, LOXL2, LPAR6,
LSM5, LY96, LYPD1, MAP1LC3B, MCUR1, MDFIC, MDK, MGLL, MMP1, MMP7, MNAT1, MRC2, MRPL18, MSLN, MT1E, MT1F, MT1G, MT1H, MT1HL1, MT1M, MT1X, MT2A, MX1, MX2, MXRA5,
NAT1, NFKBIA, NNMT, NPTX2, NPY1R, NR2F6, NRCAM, NUPR1, OAS1, OASL, OLFML2A, OLFML3, PELI1, PHLDA1, PIGP, PIP4K2C, PLAAT3, PLAC8, PLIN2, PLPP1, PLSCR1, POLD4, POSTN, PPARG, PROM1,
PRSS3, PTX3, PXDC1, PXDN, QPRT, RAB9A, RARRES2, RBP1, RBP4, RCAN1, RGL1, RGS1, RGS4, RNASET2, RND3, RPS27L, RRAGC, RRAGD, S100A11, S100P, SAMSN1, SCGB2A1, SGCE, SGK1, SLC20A1,
SLC25A46, SLC30A1, SLC31A2, SLPI, SNAI2, SNAP23, SNAPC1, SOX4, SQSTM1, SST, STAB1, STC2, SULT1C2, SUPV3L1, SYNGR3, TAX1BP3, TCN1, TFPI, TFPI2, THBS2, TIMP2, TIMP3, TIPARP, TM4SF1, TMEM176A,
TMEM176B, TOX, TP53I3, TPBG, TPM4, UBE2L6, UCP2, UGCG, UGT2B28, UPP1, VCAM1, VSIG4, WTAP, YTHDF1, ZBED2, ZFPM2, ZNF706

Down-regulated or lower (245):
ABHD17A ACACA ACP6 ACSL1 ACTA1 ACTC1 ACTN2 ADAM15 ADCY1 ADO AGAP1 AGPAT5 AKAP1 AKR7A2 ALDH3A2 ALDH5A1 ANP32A APLP2 AR ATP1A2 ATP2A2 ATP2C2 BCL11A BCL2 BCLAF1
BNIP3 BPHL BTBD2 CAPN3 CASC3 CASQ2 CCKBR CCNA2 CCNF CD52 CDH1 CDH3 CIAO3 CKAP2 CKAP4 CKAP5 CKM CLCA2 CLCN3 CLSTN1 COCH COL4A5 COL4A6 COX6A2 CPS1
CRYM CS CSE1L CSRP3 DACH1 DDX17 DDX3Y DEGS1 DES DGCR2 DIRAS3 DLGAP5 DLK1 DMPK DSC3 DSP DUSP2 ECI2 EEF2 EIF1AY EIF2AK1 EIF4B ELOVL5 ELOVL6 ERMP1
ESPL1 ESRP2 F12 FADS2 FAM20B FASN FBN2 FBXO28 FCER2 FEM1B FGFR3 FGR FIS1 FOXA1 FOXM1 FZD5 GALNT11 GALNT7 GCLC GDI2 GGA1 GPM6A GPSM2 GRB7 GRIA2
GSAP GSE1 GSTT1 HACD1 HLA-DQA1 HMG20B HMGB2 HMGB3 HNRNPA3 IDH2 IMPA2 INPP5A ITPR1 KBTBD11 KCNN2 KCTD3 KDM5D KIF20A KLHDC3 KLK2 KLK3 KLRK1 KRT15 KRT6A KRT6B
LBR LDB3 LGALS1 LGR5 LIG1 LIMCH1 LMNB2 LRIG1 LTA4H LUC7L3 LY6D LYN LYPD3 LYST MAOA MAP2K6 MAP3K5 MAP7 MB MBOAT7 MBP MCM6 MED24 METTL3 MIA3
MLEC MPST MXI1 MYL2 MYL3 NAV2 NKX3-1 NOP53 NTRK2 NUCKS1 NUP85 NVL P4HB PACSIN3 PBX3 PCDH9 PGAP3 PHKA1 PLCB4 PPP2R5C PPP3CA PRAME PRC1 PRKCB PRKDC
PSMD3 PSRC1 PTCH1 RACGAP1 RFNG RNF41 RNH1 RPA1 RPL10 RPS4Y1 RRM1 S100A2 S100A7 SCGB1A1 SELENOW SERBP1 SERPINB3 SERPINB4 SERPINB6 SERPINI1 SFN SFRP1 SFTPA2 SFTPB SFTPC
SGMS1 SHTN1 SIRT3 SLC39A6 SLC5A6 SMARCA1 SMCHD1 SNRPA SOX11 SPEN SPRR1B SRSF1 SUN2 SUPT16H SVIL TARBP1 TBC1D31 TBCD TBX3 TCERG1 TFF3 TGFBR3 TIMELESS TMEM168 TNKS
TOM1L1 TOP2A TOX3 TP53 TPX2 TRIP13 TTN TUBB2A TYRP1 UBE2S USP7 USP9Y UTP18 VIM WSB2 XCL1 XPO7 YBX3 ZBTB18 ZDHHC6
